Set: Widespread Underlies Pathogenic Myeloma GSE122638 1
Species: Homo sapiens
Database: Enrichr library RNAseq Automatic GEO Signatures Human
Study: GSE122638
Set type: genes differentially expressed between conditions of a GEO RNA-seq study

Up-regulated or higher (250):
ABCB1 ABLIM3 AC004386.4 AC138969.4 ADM2 AL928654.7 ALPK2 ANP32B APOBEC3B ARPC5L ASNS ASS1 ATAD3C ATF5 AXL BEND6 BEX2 BIRC5 BLM BRCA1 C21orf58 CATSPERH CBS CBX2 CBX4
CCDC24 CCDC74BP1 CCL3 CDC45 CDC6 CDCA3 CDH6 CDT1 CEBPG CENPM CENPS CENPU CEP57 CH17-264B6.4 CH17-5A7.1 CH17-8C20.5 CHAC1 CHST6 CKS1B CLUL1 CMSS1 CNOT6L DBN1 DCP1A DDIT3
DEGS2 DESI1 DHFR DLX6 DSCC1 DTL EAF2 ECI1 EFCC1 EIF3CL EIF3L EIF4EBP1 ENOSF1 ERN1 ESRP1 EXO1 EZH2 FADS3 FAM111B FAM133DP FAM171B FARP1 FEN1 FIBP FIMP1
FLRT1 FOXP4 FYN GARS1 GDF15 GINS2 GINS4 GMFB GNAQ GOLM2 GON4L GPM6A GPR82 GPT2 GREM1 GUSBP5 H1-10 H2AX H4C3 HAUS4 HAUS5 HAX1 HEPACAM HIF3A HIRIP3
HJURP HLA-E HMGB2 HRK HVCN1 IGLL5 INHBE ITFG2 KCNG1 KCNJ3 KCNK12 KCTD15 KIAA0040 KIF2C KLHDC7B KLLN LHX2 LMO4 LOC102724560 LPAR4 LRAT LRRC41 LTB4R MAFF MAL2
MAPDA MAST4 MCM4 MCM5 MCM6 MCM7 MCMDC2 MDFIC MEF2B MIOX MLLT3 MND1 MOCS1 MUTYH MYBL2 MYO3A NABP1 NACA4P NBR2 NCALD NCAPG NCOA7 NFE2L1 NOCT NPIPA1
NPIPA3 NPIPB11 NPIPB3 NPIPP1 NUSAP1 OGT OR7E38P ORC1 P2RX7 P2RY11 PABPC1L PAQR4 PCK2 PCLAF PDZD11 PEA15 PEX10 PEX5L PHACTR1 PHGDH PIP5KL1 PLAC1 PLCE1 POLD3 POLR3C
PPARA PPCDC PPP1R15A PROZ PRSS27 PSG2 PSIP1 PXDN QARS RAB12 RAD51 RAPGEF4 RETREG1 RFC2 RNASEH2A RNF122 ROCK1P1 RP11-1212A22.4 RP11-134F2.8 RP11-330H6.5 RP11-38O23.4 RP11-628J14.1 RP5-966M1.6 RPL12P38 RPS2
RPS6KA2 RRM2 RUVBL2 SAMD9L SARS1 SCYL3 SEPHS2 SESN2 SH3BP2 SHMT2 SKA1 SLC25A37 SLC4A1 SLC4A5 SLC5A2 SLC6A9 SLC7A11 SLC7A6OS SLITRK2 SLITRK5 SMURF2 SPC25 STAG2 STC2 STEAP1
STOM SYTL1 TCEA1P2 TCF19 TEDC2 THAP7 TMEM140 TMEM18 TRIB3 TUBB TUBE1 TYMS UPP1 WARS1 WDR41 WDR76 WDTC1 ZBED3 ZC3H8 ZFPM1 ZNF275 ZNF302 ZNF493 ZPR1 ZWINT

Down-regulated or lower (250):
SLC2A12, PLXNA4, MTRNR2L1, MAFA, LPCAT4, PLCG2, AGTRAP, TMEM176A, PRKD3, SERPINE1, TRIM47, RESF1, LDLR, DUSP6, MAB21L4, RERE, LTB, TMEM79, FOXD1, MTRNR2L8, MTRNR2L11, SYPL1, TMED7-TICAM2, MTRNR2L6, GREB1,
CH507-42P11.8, TLE1, MAN2A1, S100A4, MGAT5, ELFN2, FMNL2, BCL2L1, NRCAM, TMEM255B, PDCD6, RP11-43F13.1, CHST15, ZFYVE28, SUSD3, CELSR1, ABR, ZBTB41, CD79B, ITM2A, DIPK2A, PPL, EMB, ID1, ACSL1,
DDX11, CARD19, QPCT, UHMK1, ID2, KCNH2, MATN2, CFL2, NDUFC1, PCYOX1L, GCSH, ENTPD6, ANKRD12, MIB1, MICALL2, SLC40A1, NBEAP3, MYO5A, NR1D1, IQGAP2, SCNN1G, ACSL4, SCARB1, OSBPL5, SGK1,
TFRC, TBPL1, LAMA5, RWDD4, LAPTM4B, LPCAT1, AHRR, GPRIN3, GSTA4, XPR1, ENC1, SECTM1, SLC66A3, GSE1, SDC1, PER3, CHRNA1, MT-ND4L, TTN, FAM86B1, ANKIB1, ARFGEF2, DCBLD2, RASSF4, PYGB,
PCP4, PVALB, PRR15, MYLIP, LEFTY2, RP4-800G7.2, GRHL3, ITGB5, JKAMP, MAPK6, RTN4RL2, UNC93B1, GARNL3, KRT86, SCN9A, IL2RB, ABHD2, FRMD3, COL9A3, DUSP2, HIPK3, MTURN, LIPA, RIDA, AMPH,
CLVS1, MPC1, ASXL3, PIP4P2, OLIG1, BLVRA, ACSS2, RP11-325O24.5, KLF3, AMPD3, ATP8A1, CLOCK, NRAS, CD2AP, ATP7A, PSMC3IP, SHISAL1, DYRK2, NPHP4, MRPL50, TSPO, TLR9, CDON, KCTD3, PTPRCAP,
NUS1, PCDH1, MTRNR2L10, PJA2, SLC22A23, CILK1, SLC7A7, KLF2, PPIC, LCP2, KLK1, SLC30A1, SOX9, NECTIN3, ABCC5, SYNM, WWP1, EXOC5, SPRY1, RRM2B, MSMO1, LMAN1, TPST1, MAGEH1, CNPY1,
IQSEC1, CD9, ADAM9, VSIR, IGF1, CRYBB1, S100A6, SEMA7A, LEMD1, GCHFR, TMPRSS15, MAF, ALG1, OR13A1, CALR, LGR4, RALGPS2, PANK3, SH3TC1, FRMD4B, GTF2IP4, GRIP2, B4GALT5, MYCN, ARHGAP12,
COL18A1, UBE3C, CR2, ALOX5, CSTB, PPM1H, OSTM1, USP15, ATP5F1AP2, STK17A, STAU2, ARID5A, SLC6A6, SEMA3C, CCR1, EPAS1, PSG5, TWF1, CCS, CD46, COLEC11, ICAM2, PIK3IP1, CFHR3, TBX3,
LYSMD3, ANKRD50, NCKAP1, TM2D2, EPB41L1, IKBKE, RPRD1A, ITGB7, SSX2IP, TOB1, ERO1B, PON2, CXCR3, DCAF6, EGR1, SPARCL1, CLIP4, SLC9A9, WNK2, CHIC1, IDI1, TMEM63A, NQO1, PLXND1, MFSD1
